# CRCGN015_MCF10A.WT.HP_24H:I22

Organism: Homo sapiens
Source: Harmonizome dataset Carcinogenome Chemical Perturbation Carcinogenicity Signatures
Set type: small molecule perturbation
Association: gene-small molecule perturbation associations by differential expression of gene following small molecule perturbation
Measurement: gene expression by L1000 assay

tryptophan 100.97 um perturbation at 24 h in MCF10A.WT.HP (Carcinogenome)

Increased expression (14):
- CASP2 (caspase 2)
- PEX11A (peroxisomal biogenesis factor 11 alpha)
- TBX2 (T-box transcription factor 2)
- GPER1 (G protein-coupled estrogen receptor 1)
- FGFR4 (fibroblast growth factor receptor 4)
- TIPARP (TCDD inducible poly(ADP-ribose) polymerase)
- SSR3 (signal sequence receptor subunit 3)
- IL1B (interleukin 1 beta)
- ACAA1 (acetyl-CoA acyltransferase 1)
- RBBP5 (RB binding protein 5, histone lysine methyltransferase complex subunit)
- MTA2 (metastasis associated 1 family member 2)
- TAF13 (TATA-box binding protein associated factor 13)
- MDM4 (MDM4 regulator of p53)
- PPP3R1 (protein phosphatase 3 regulatory subunit B, alpha)

Decreased expression (12):
NUP85, TARBP1, KIF14, RGS2, MRPL58, SUMO4, MRPS7, G3BP1, ATP5PD, DNAJA3, TRIT1, KCTD2
